Gene set: Ferulic acid_HOP62
Species: Homo sapiens
Database: Harmonizome dataset Tahoe Therapeutics Tahoe 100M Perturbation Atlas
Description: Ferulic acid perturbation in HOP62 cell line (Tahoe Therapeutics)
Set type: drug perturbation
Association: gene-drug perturbation associations by differential expression of gene following drug perturbation
Measurement: gene expression by RNA-seq

Increased expression (100):
- TRIO (trio Rho guanine nucleotide exchange factor)
- NDRG1 (N-myc downstream regulated 1)
- FNDC3B (fibronectin type III domain containing 3B)
- ELL2 (elongation factor for RNA polymerase II 2)
- GBE1 (1,4-alpha-glucan branching enzyme 1)
- PLEC (plectin)
- PLOD2 (procollagen-lysine,2-oxoglutarate 5-dioxygenase 2)
- MYH9 (myosin heavy chain 9)
- GAPDH (glyceraldehyde-3-phosphate dehydrogenase)
- MAP4K4 (mitogen-activated protein kinase kinase kinase kinase 4)
- FAM13A (family with sequence similarity 13 member A)
- SEPTIN9 (septin 9)
- NAV2 (neuron navigator 2)
- FLNB (filamin B)
- VEGFA (vascular endothelial growth factor A)
- ANKRD11 (ankyrin repeat domain 11)
- SMAD3 (SMAD family member 3)
- HPCAL1 (hippocalcin like 1)
- HUWE1 (HECT, UBA and WWE domain containing E3 ubiquitin protein ligase 1)
- SIPA1L3 (signal induced proliferation associated 1 like 3)
- PTPRM (protein tyrosine phosphatase receptor type M)
- ZNF292 (zinc finger protein 292)
- MSN (moesin)
- PPARD (peroxisome proliferator activated receptor delta)
- RRM2 (ribonucleotide reductase regulatory subunit M2)
- NUP58 (nucleoporin 58)
- SHB (SH2 domain containing adaptor protein B)
- COL6A3 (collagen type VI alpha 3 chain)
- FLNA (filamin A)
- HSP90AA1 (heat shock protein 90 alpha family class A member 1)
- EEF2 (eukaryotic translation elongation factor 2)
- PTK2 (protein tyrosine kinase 2)
- USP3 (ubiquitin specific peptidase 3)
- BHLHE40 (basic helix-loop-helix family member e40)
- PABPC1 (poly(A) binding protein cytoplasmic 1)
- NAMPT (nicotinamide phosphoribosyltransferase)
- DCBLD2 (discoidin, CUB and LCCL domain containing 2)
- SLC2A3 (solute carrier family 2 member 3)
- PKM (pyruvate kinase M1/2)
- ERRFI1 (ERBB receptor feedback inhibitor 1)
- ATP13A3 (ATPase 13A3)
- CD44 (CD44 molecule (IN blood group))
- ACTN4 (actinin alpha 4)
- TFG (trafficking from ER to golgi regulator)
- HIVEP2 (HIVEP zinc finger 2)
- TAC4 (tachykinin precursor 4)
- JARID2 (jumonji and AT-rich interaction domain containing 2)
- RNF145 (ring finger protein 145)
- RBPJ (recombination signal binding protein for immunoglobulin kappa J region)
- HELZ (helicase with zinc finger)
- RERE (arginine-glutamic acid dipeptide repeats)
- TNIP1 (TNFAIP3 interacting protein 1)
- RYBP (RING1 and YY1 binding protein)
- RUNX1 (RUNX family transcription factor 1)
- TNS1 (tensin 1)
- KMT2E (lysine methyltransferase 2E (inactive))
- EEF1A1 (eukaryotic translation elongation factor 1 alpha 1)
- HSPA8 (heat shock protein family A (Hsp70) member 8)
- SPAG9 (sperm associated antigen 9)
- SPTBN1 (spectrin beta, non-erythrocytic 1)
- UBA6 (ubiquitin like modifier activating enzyme 6)
- MAP3K2 (mitogen-activated protein kinase kinase kinase 2)
- CDCP1 (CUB domain containing protein 1)
- KPNA4 (karyopherin subunit alpha 4)
- TBL1XR1 (TBL1X/Y related 1)
- SFPQ (splicing factor proline and glutamine rich)
- SERPINE1 (serpin family E member 1)
- HNRNPA1 (heterogeneous nuclear ribonucleoprotein A1)
- RTN4 (reticulon 4)
- WDR45B (WD repeat domain 45B)
- IQGAP3 (IQ motif containing GTPase activating protein 3)
- TFRC (transferrin receptor)
- NPTN (neuroplastin)
- AXL (AXL receptor tyrosine kinase)
- FOSL1 (FOS like 1, AP-1 transcription factor subunit)
- MPRIP (myosin phosphatase Rho interacting protein)
- PSMD14 (proteasome 26S subunit, non-ATPase 14)
- HNRNPA2B1 (heterogeneous nuclear ribonucleoprotein A2/B1)
- ITGA3 (integrin subunit alpha 3)
- ADAM17 (ADAM metallopeptidase domain 17)
- RPL3 (ribosomal protein L3)
- SLC2A1 (solute carrier family 2 member 1)
- TOP2B (DNA topoisomerase II beta)
- DTNA (dystrobrevin alpha)
- TUBB6 (tubulin beta 6 class V)
- VAPA (VAMP associated protein A)
- CTNNB1 (catenin beta 1)
- TPM3 (tropomyosin 3)
- GALNT2 (polypeptide N-acetylgalactosaminyltransferase 2)
- RCOR1 (REST corepressor 1)
- ARRDC3 (arrestin domain containing 3)
- SYAP1 (synapse associated protein 1)
- UBR5 (ubiquitin protein ligase E3 component n-recognin 5)
- CCNL1 (cyclin L1)
- UGCG (UDP-glucose ceramide glucosyltransferase)
- DHX15 (DEAH-box helicase 15)
- WAC (WW domain containing adaptor with coiled-coil)
- NR1D2 (nuclear receptor subfamily 1 group D member 2)
- PCBP2 (poly(rC) binding protein 2)
- MGAT5 (alpha-1,6-mannosylglycoprotein 6-beta-N-acetylglucosaminyltransferase)

Decreased expression (100):
FN1 VIM HMGA2 CDH13 HSP90B1 RAI14 HSPA5 TMSB10 LOX CXCL8 IGF2 AHNAK FMN1 CCND1 DST ACTG1 CANX TENM2 LAMB3 ASPH MYL12A CLMP COL1A1 EXT1 MAML3
INHBA RRBP1 GLIS3 ADAMTS6 NF1 ZMYND8 TAS2R14 CAVIN1 IL1B HERC4 ADARB1 TTC3 ZBTB20 CALM1 MYO9A MBD5 SUPT3H TAOK1 BRIP1 EIF1 ERC1 KCNQ5 BCAT1 RIN2 ANKIB1
BASP1 GOLGB1 RBMS3 IGFBP3 FBXL2 TANC2 NABP1 BTG1 EGFR CHD9 LIMCH1 HDLBP SAMD3 PTMA ZCCHC7 ITGA2 EHBP1 IGFBP4 COL5A1 TNNC1 APOLD1 DNAAF9 P4HA2 IL1RAPL1 NALF1
BPTF MAGI2 OSMR BBS9 AFF3 ENO1 PLEKHA5 ATRX KCNMA1 ALDH1A3 TRPS1 PCNX4 SOX5 KLF12 SAMD4A ARHGAP22 ANKHD1 COL6A1 ZNF804A ANTXR2 FRMD4A ASH1L AP3B1 S100A6 ANKRD28
